Gene set: BRD-K82732294_-666_MCF7_24.0_h_10.0_um
Species: Homo sapiens
Database: Harmonizome dataset LINCS L1000 CMAP Signatures of Differentially Expressed Genes for Small Molecules
Set type: small molecule perturbation
Association: gene-small molecule associations by differential expression of gene following small molecule perturbation
Measurement: gene expression by L1000 assay

Increased expression (144):
1060P11.3, ABHD4, ADM, AKR1B10, AKR1C1, AKR1C2, AKR1C3, ALDH2, ALDH3A1, APOD, AQP3, ARL8B, ASNS, ATP1B1, ATP6V1D, AVPI1, BNIP3, CBR3, CCL18, CCL5, CCL8, CD163, CDA, CDH1, CEBPG,
CHAC1, CHST15, CLCA2, CSGALNACT1, CST1, CTSL, CTSZ, CXCL13, CYB5R1, CYP1B1, DDIT3, DDIT4, DKK1, DNAJB2, DSC2, DSP, DUSP1, DUSP4, DYNC1H1, EMC3, EPAS1, EPHX1, EPRS1, FN1, FOSL1,
FTH1, FTL, G6PD, GABARAPL1, GARS1, GCLC, GCLM, GHITM, GPX2, GULP1, HMOX1, HSPA6, HTATIP2, IDS, IFRD1, IL1R2, KDM3A, KIF1B, KLF4, KLF5, KLHL21, KPNA4, KRT16, KRT17, KRT5,
KRT6A, KRT6B, KYNU, LRP10, LYPD3, MALL, MAP1B, MAP1LC3B, MAP4K4, MARCHF6, ME1, MIR22HG, MYO10, NAMPT, NFIL3, NPC1, NUPR1, PERP, PGD, PI3, PIR, PKP1, PLPP3, PRSS3, PSAP,
PSAT1, PTP4A1, RAB5A, RAD23B, RAP1GAP, RETREG2, RIOK3, RIT1, S100A7, S100A9, S100P, SAT1, SERINC1, SERINC5, SERPINB5, SETD5, SFN, SH3BP4, SLC3A2, SLC7A1, SLC7A11, SLPI, SOD2, SOX9, SPRR1A,
SQSTM1, STAT1, STC2, STEAP1, STX1A, TACC2, TBC1D8, TDO2, TFPI, TGFBI, TRIB3, TXNL1, TXNRD1, UBR4, UCHL1, UPP1, ZFAND5, ZNF292, ZNF91

Decreased expression (87):
NREP, ARHGDIB, TFPI2, IGFBP5, CFI, SLC4A4, FABP1, POLE2, TMSB15B, ARMCX1, MAGEA6, SERPINA6, COMMD8, SPDEF, GTPBP8, MXRA5, TSPAN6, SPINK1, SCN3A, REG1A, TMT1A, ZFPM2, ESR1, MUC1, ASS1,
DKK3, THBS1, SRSF6, DUT, SPINK4, NR2F2, DNAJC12, SERPINA1, H4C3, CHRDL1, RPA3, TOB1, HADH, PODXL, DSCC1, IFI16, SPARC, RFX5, FILIP1L, ENPP2, NUP85, PLS1, ASCL1, SFRP1, SALL2,
MT1E, PDGFC, SAMD4A, CA9, NBN, WT1, PRKD3, KCTD12, ARHGAP29, CDC42EP3, C7, SDC2, SPON1, PAM, ADIRF, TSPAN4, TUSC3, MYB, PFKFB3, ANXA9, GRWD1, STS, ALDOB, ITGB1BP1, PLAT,
IL17RB, NR2F1, HLF, FBP1, AGT, MAGEA3, IGFBP7, GATM, PEG10, TCF7L2, KCNJ16, IGFBP2
